Set: BMPR2
Species: Homo sapiens
Database: Harmonizome dataset LINCS L1000 CMAP CRISPR Knockout Consensus Signatures
Description: bone morphogenetic protein receptor, type II (serine/threonine kinase). This gene encodes a member of the bone morphogenetic protein (BMP) receptor family of transmembrane serine/threonine kinases. The ligands of this receptor are BMPs, which are members of the TGF-beta superfamily. BMPs are involved in endochondral bone formation and embryogenesis. These proteins transduce their signals through the formation of heteromeric complexes of two different types of serine (threonine) kinase receptors: type I receptors of about 50-55 kD and type II receptors of about 70-80 kD. Type II receptors bind ligands in the absence of type I receptors, but they require their respective type I receptors for signaling, whereas type I receptors require their respective type II receptors for ligand binding. Mutations in this gene have been associated with primary pulmonary hypertension, both familial and fenfluramine-associated, and with pulmonary venoocclusive disease. [provided by RefSeq, Jul 2008] (NCBI Entrez Gene Database, 659)
Link: https://ncbi.nlm.nih.gov/gene/659
Set type: gene perturbation
Association: gene-gene associations by differential expression of gene A following perturbation of gene B
Measurement: gene expression by L1000 assay

Increased expression (249):
AKR1B10 TM4SF1 HOPX FCGBP DEFB1 S100A2 IL18 CP S100A10 FABP7 KLK10 CXCL10 BTG3 CDC42 PI3 EMP1 TPM4 IFI44L NPIPB3 CXADR SLC6A14 ETFB GPX3 KCTD12 CX3CL1
DEPP1 ID3 MMP7 CD59 GIMAP4 S100A7 XIC PLA2G2A TAGLN2 S100A14 CFI GIMAP6 CASP10 F2RL1 MAGEA3 EHF CHI3L1 HPGD C3 LPAR6 ABCC3 ID4 SLPI SPON1 GNAS
LAMA4 CYP3A5 RPL10 EPAS1 LCP1 GCNT3 GUSBP3 AP1S1 IL13RA2 KLK5 SPRR1B DOK5 ALDH3A2 CETN2 SCEL MS4A4A C1QA VSIG4 KRT6A LGALS2 ZNF512B FGFBP1 TNFSF10 GJA1 NCK1
ARPC1A CALD1 DRC9 IFI44 MAOB CLEC2B ADORA2B GUCY1A1 GARS1 CD99 CPVL F2R RIOX2 CD93 SLC25A6 FN1 FOXG1 DLST HEY1 ALOX5AP PTGS2 SELL RGCC CSTA SPINK2
RAB4A CD34 YTHDF1 RIPK4 GUK1 CEACAM6 LAMP3 LY6D GTF2H2B CD69 MALL LYPD1 ANXA2P2 CD14 DCTN3 TIMP3 CLCA4 ITGA6 MREG RAB5C RHOC CRYBG1 UQCRC2 TMEM100 MAFB
SERPINB6 KLF5 PIGP NELL1 CHI3L2 SKIC8 PDAP1 KRT16 DCTN4 MIA LAPTM4B NDP SRP72 CD200 ACP6 TSPAN7 COLEC12 TMEM255A SERPINB9 MS4A6A RDX CLCA1 MUC16 DMAC2L GAP43
ARHGEF3 MYO1B ALDH5A1 SPINK5 SERPINB4 MCL1 STX12 RNF14 KRT1 LAMB3 YIPF5 TFPI GSTA4 RAB25 BICD1 ANXA2 GASK1B ITGB4 ZNF185 CRABP2 LGALS13 ZSCAN31 IFI27 KRT5 CD58
CDH6 RSL1D1 LRRC37A3 DMTF1 REEP5 MAGEA12 TRAM1 PDE4B MARCO PEX2 PDZK1IP1 SSR1 ENO2 GBP2 ATP2B4 ANXA10 RHOA DPYD FAM30A CYB561 RANBP9 SFTPB CD1E S100A9 HMGCS1
CYB5A COPS7A SERPINA3 KLK7 SERPINB3 SERPINB5 GABRP RXYLT1 DPH5 BBOX1 RUFY3 CAPRIN1 TMC5 NUDT11 LGALS4 KRT10 DAD1 P2RY14 CAPZB RCN2 PHLDA2 SLC35G2 VAMP5 IDH3A ADH5
EDN3 ABI2 MSMO1 ETHE1 TBX2 MDK KRT14 DIDO1 ITGA3 TUBB2A ERGIC3 PEA15 KLK11 NOTCH3 MRPL19 AQP4 TSPAN3 ECI2 REG1A PSMC3 NPM1 TSPAN6 COMMD3 ARPC5

Decreased expression (250):
BASP1 PCNA WASHC4 RTN2 NEFH CYP1B1 ZBTB18 SLC38A1 MNAT1 GALNT7 MAP7 PTPRD DLK1 S100P GREM1 PPM1H PLIN2 ENO3 SCUBE2 SPOCK1 CALB1 STC2 CHD7 PAX5 TFF3
IL7R COL16A1 CRISPLD2 CDKN1C ADCY9 LRIG1 SLC25A13 SLC7A8 G0S2 KRT23 TXNDC9 ACSL1 OSR2 TNNT1 CAPN3 CXCL12 ACTA1 SNAP25 ACADVL PDZRN3 TBX3 MKNK2 BIN1 FZD10 FBLN1
SYNE1 TSPYL5 BTG1 CYFIP2 DACH1 ACKR3 SERPINI1 MTCL1 CCP110 GAS1 CACNA2D2 CTBP2 ZNF423 CAPN6 DDAH1 HIP1R SCGB1D2 IFITM1 MSMB ZMIZ1 CYBA S100A11 SMAD7 GCA PAK1
DNAJC6 PFKFB3 PHYH NTS MYB DACT1 STK38 NUAK1 HS2ST1 CHGB PCP4 HBD DRAM1 CPS1 PYGM PLCB4 CDK17 EIF5B ELAPOR1 COL3A1 TRIM8 SLC30A1 STK10 KLHL41 MB
CEP170 PPFIA1 SLTM LGR5 NTRK2 APOD VLDLR WIPF1 CXCL1 CRISP3 VPREB3 KCNJ15 ENPP4 CKM PIP CCL5 DES KCNE4 PLAAT3 TOP2B PDZK1 SLCO4C1 SERPINE2 KCNK3 PENK
PIGT VPS13C OSBPL8 SEC62 XYLT1 LRP2 MGAM CD22 CST7 ZZEF1 DYSF FHOD3 ACTC1 SUPV3L1 TOB1 ABAT CFD TFF1 UPF3A ZDHHC11 KIAA0513 TLE4 ZCCHC24 NACC2 MBNL1
NAV3 P2RX5 OLFM1 TMEM131 DST ANK2 ELANE AMOTL2 TTN NIBAN1 GAD1 PTGDS PPP3CA MYBPC2 DCPH1 ABCA2 CDKN1A EFHD2 MFAP3L NCOA2 SAFB2 QSOX1 TGIF1 EIF2AK3 SECISBP2L
HTATIP2 RTN3 ADCY1 LPAR1 SEMA3C CRYM TPD52L1 RASSF2 C2CD5 DNAJB6 JMJD1C ATMIN PDZD8 CD81 FZD2 ROCK2 TCL1A MYL1 PPM1B CFB SIRT1 RHOBTB1 STK26 CHAC1 ANKRD27
PCDH9 MYL11 SIX1 MAF DEPTOR ADAM9 CSF3R CFP COL4A5 CCL4 COTL1 HNRNPA3 CLC CRY1 NASP ETS1 UGDH SCGB2A2 WWP1 STAG2 PKP4 MYBL1 LUM SEMA4C HSPB8
SLC7A5 DNMT1 PF4 PLOD2 TNNC2 NFASC CEACAM8 AKAP8 PRUNE2 ZCCHC14 DNMT3B REV1 AZF1 RPS6KA2 AGTPBP1 PRRC2C SYT1 HSPA2 PSD3 MED13L LDLRAP1 EFHD1 GALNT1 ORAI3 HECA
